# SKF-77434

Organism: Homo sapiens
Source: Enrichr library LINCS L1000 Chem Pert Consensus Sigs
Set type: genes differentially expressed after treatment with a drug or compound
Resource: https://maayanlab.cloud/sigcom-lincs/#/Download

Up-regulated or higher (245):
TFF2, SAMSN1, MYLK, RUFY3, OPHN1, SCO2, ACD, CXCL11, HAPLN1, TSPO, HPRT1, NANOG, ADGRG6, PSMD2, PLK1, CHI3L1, KCNS3, LAD1, FASTKD1, HPGD, INPP5E, PRR5, APOL1, PFDN4, ATP13A3,
ACSL5, DBI, ABHD17A, ACOT9, ZNF232, SLC26A2, RETREG2, ITGB3BP, PLBD1, GSTO1, ATP5ME, ATP11B, CPB1, NMU, CYP3A5, SPINK2, RAB15, MTCL1, GAS2L1, CCL8, MAPK6, DDX21, ANGPTL2, ATP5MG, ELN,
RNF128, LYZ, ADAM28, EFHD1, TBC1D9B, METTL5, MT1F, WT1, GNG10, SNRPG, SRC, MYRF, BCHE, HK2, MFGE8, ANXA4, AMIGO2, GPRC5B, ORM1, VPS72, GALNT12, VNN1, DCK, SHB, MRPL35,
XAF1, KIAA0753, SDC1, PSMB4, AKR1B10, TNFAIP6, SLC6A8, RHOBTB3, SLC5A6, RBX1, SDC2, AK4, MMP7, GINS1, COPS7A, ZNF589, ARMCX6, SLCO4A1, CXCL14, CLEC2B, SCD5, LHFPL2, AGPAT5, MT1M, NRIP3,
CKLF, SRD5A1, LY96, MTA1, VLDLR, PRPS2, IGFBP1, ZIC1, BTG3, PPP1R3C, STEAP3, TEX30, ZMYND8, SPINK1, PSMA6, COX7B, RBM34, PPP1R1A, GBP1, SLC37A4, PROM1, LPAR6, PRDX4, CTSK, NSL1,
PRR7, CBX6, SNX10, C2CD5, TOX3, APOBEC3G, ADAMDEC1, PLEKHO1, PRKD3, DUOX2, ACP5, IDO1, CXCL10, ITM2A, NUP54, COL6A2, TCF4, PCGF3, NOL3, PIMREG, PHLDA3, MMP11, COX7A2, PHC1, LEFTY1,
BHLHE41, CX3CL1, CD69, PDE4DIP, RCN2, GGA1, CNIH4, COL1A2, POU5F1B, RPP40, GPX2, OBSL1, MZT2A, MARCKSL1, COL6A1, EIF4E2, ENPP1, EPB41L4B, PSCA, ARPC3, PWP1, TSPAN13, GHR, HIRA, TCTA,
BID, NAB1, JCHAIN, RPA3, ITM2C, IL1RN, MINK1, MN1, CXCL13, TRAF5, ERAP2, RNF125, GALNT3, NDUFB6, EVI2A, ATF3, ENO2, DNAJA3, CEACAM7, NMB, PLK2, ST18, GALNT14, DLK1, FGFR3,
NDUFA6, PFN2, XYLT1, BAX, REG1B, PLAAT1, CXCL5, CBX3, NFU1, CA9, MCUB, SATB1, LCN2, NKX2-2, KAZN, HERC5, TXNDC9, KRT20, LBP, KANK1, F12, LRRC17, ANXA10, GYG2, ADM,
NXT2, ISYNA1, SLC25A24, HSD17B2, DCUN1D4, AKAP7, AMD1, ITGAV, TMEM158, PAN2, QPCT, LSM6, RTP4, PPP2R5E, GRAMD4, ST3GAL5, GUCY1A1, NDUFB5, RPL26L1, EGLN3

Down-regulated or lower (244):
ABCB1, IFI27, MKNK2, PFKM, SPRED2, TIMP1, SYNC, PGD, TSPAN8, MSLN, BPIFA1, ID3, SERPINE2, LTB, LDLR, THBS1, TM7SF2, SLC2A3, MYO6, TPPP3, COBL, FOLR1, PRDX2, HMOX1, OSMR,
ZFP36, NPC2, IRF9, TSPYL5, DDAH1, BASP1, SC5D, GADD45B, DKK1, VWA8, COLEC12, AFF1, CRISPLD2, CYP51A1, CCN2, ELL2, AGTR1, RTN2, DHCR7, KLK5, PXMP2, CLIC5, SCGB1D2, XPO7, ABLIM1,
RET, WNK1, CH25H, TLR4, KLF5, WFDC2, PIK3IP1, ALDH1A2, ELOVL4, TARP, GMDS, SLPI, DSP, HTATIP2, SLC6A15, PDZD8, RFX5, MINDY1, IFITM1, L1CAM, UBE2H, CFD, CYB561, HLA-DQA1, FDPS,
KRT14, SLC2A5, CD1E, FOXO1, TACSTD2, SNCA, STAG3, TCIM, MSRB2, MCOLN1, STK17A, TIPARP, IFITM3, CYP1B1, PELI1, CFI, DLD, APLP2, MAN1C1, FADS2, NEDD9, EFNA1, IMPDH2, DSC3, DDIT4,
CNN3, CHP1, SEMA3B, DST, PLCL1, HEATR1, FHOD3, PXN, SFTPB, HECA, CDKN1A, NELL2, CAST, ALDH1A3, ABAT, SVIL, IRS2, BAG1, RORA, KRT15, GDF15, NPL, SHMT1, SORL1, ELF1,
STOM, NR2F1, IL6ST, INSIG1, ANK2, HUWE1, XK, IDI1, SFTPC, HMGCS1, PPM1A, AKR1C1, TSPAN1, EMX2, ARHGEF10, DCBLD2, HERPUD1, NEU1, IFITM2, SPOCK2, F3, CAPNS1, PAK1, BPHL, OSR2,
BZW2, LTBP2, CEMIP, AOPEP, PRKDC, TGFBR2, ROBO1, RNASE2, ANXA3, OXTR, AQP3, PUF60, TRIP6, SLIT2, PDE4D, TMEM255A, PCP4, GPX3, RARRES1, ELOVL5, ALOX15B, NFATC3, NEFH, CACNA2D2, ABCF1,
DACH1, MDK, USP7, PRKCA, OSBPL10, DPYD, YME1L1, MPDZ, NUP85, SLC19A2, WASHC4, IFRD2, DNAJC6, COL4A5, RNF10, CLDN3, HBD, SELENBP1, FBLN5, MSMO1, S100A14, FBN2, CHMP4A, SFTPD, RFTN1,
CFB, FADS1, ITPR2, ANPEP, AKR1C2, AKAP12, ME1, TAPBP, NDNF, ICAM1, BTG2, NRIP1, IGFBP2, SHC1, GATA3, LTF, PSAP, SFRP1, CNOT4, SYBU, NR2F2, ALCAM, ZNF91, HBP1, TNFAIP3,
AMACR, TFF3, CPM, PRSS8, FBN1, DHCR24, SFTPA2, FLRT3, ARHGAP29, MSMB, KRT7, RTN3, GPD1L, PRPF4, DRAM1, SMC1A, PEPD, IGFBP6, CNTNAP2
